Organism: Mus musculus
Source: Enrichr library RNAseq Automatic GEO Signatures Mouse
Set type: genes differentially expressed between conditions of a GEO RNA-seq study

Up-regulated or higher (250):
Ggt5, Rdh10, Gm17084, Crem, Il6ra, Egr1, Xdh, C7, Ntrk3, GM21750, Iigp1, S1pr3, Kpna1, Jmjd1c, Tubb4a, Fosb, AI607873, Tcf21, Efhd1, Cebpd, Bmp2, Pdzd2, Pde4b, Gadd45a, Fmnl1,
Gm13414, Ifi203, Ces1d, Rrm1, Gm21244, Kcna2, Lrrn4cl, Mturn, Penk, Tns2, Lvrn, Rassf1, Arrdc3, Casp4, Nrxn1, Gm18422, Icosl, Camk2n1, Hk2, Lifr, Gfpt2, Zc3hav1, Aspa, Colgalt2, Pgf,
Zfp36, Gm42785, Atf3, Ppp1r15a, Ppl, Ifit1, Gm17083, Camk1d, Trim16, Reps2, Gm42927, Gm15844, Synm, Sirt1, Akap19, Utp14b, Cyria, Akap12, Gm9392, Nol10, Hs3st3b1, Map3k6, Rnf122, Helz2, Atp1a2,
Gm37102, Slc10a6, Dhdh, Stxbp6, Gsn, Nova1, Spon1, Hsd11b1, Pcsk6, Arid5a, Abca8b, Creb5, Vldlr, Ccnl1, Zfp97, Stim1, Gm6211, Gcc1, Arih1, Yod1, Ackr3, Tek, Slc38a6, Tmem72, Kcnt2,
Inmt, Gm17132, Cd55, Ms4a4d, Sash1, Btg2, Tlr4, Gk5, Cp, Maob, Sema3c, Elmo1, Fbxo30, Ablim1, Gm17131, Thbd, Hipk3, Abca6, Fmo2, Pfkp, Gm43960, Fsd1l, Scn7a, Scara5, AI464131,
Rasl11a, Gm43540, Eps8, Gm28437, Eid3, Sbno2, Dpp4, Vwa1, Uap1, Dcdc2c, Acad9, Thsd7a, Trib1, Tra2a, Prkcq, Gstm1, Psg16, Igf2bp3, Gm37515, Ifi205, H2-Q10, Gm42669, Enc1, Nopchap1, Ank3,
Tgfbr3, Zbtb20, Fgd4, Phykpl, Sat1, Cyp27a1, Cstf3, Irgm1, Gadd45g, Hmgcs2, Man1a, Plpp3, Spaca6, Ythdc1, Antxr2, Tgoln1, Efemp1, Ackr2, Papln, Muc16, Smoc2, Vipr2, Steap4, Ece1, Mgst1,
Dpep1, Adamts5, Adamts1, Ar, Deptor, Spock2, Cfh, Pld1, AC132444.6, Gfra1, Tnfaip6, Mme, H2-Q4, Arl4a, Lpl, Gm45105, Pnp, Mt1, Mkln1, Hlf, Ret, Lsamp, Malsu1, Gas1, Kcnj8, Dcun1d3,
Fam124a, Aldh2, Pde12, Myrip, Gm13722, Glul, Vtn, Ugdh, Gnao1, Fgl2, Cadm3, Arhgap20, Dnm3, Galnt15, Calcrl, Gm38356, Enpp2, Nsd3, Ikzf4, Agap1, Prex2, Vit, Tiparp, Cdh19, Mafk,
Tnik, Myoc, Gm10600, Aox1, Ang, Olfml2a, Nop58, Hmcn2, Socs3, Gramd4, Zfp385a, Pdgfra, Gm45038, Usp37, Ripk1, Abca8a, Nr3c2, Trim12a, Gm42857, Numb, Il2ra, Mob3c, Hfe, Ier5

Down-regulated or lower (250):
Ltbp2, Pld3, Pcgf2, Postn, Loxl3, Comp, Creb3l2, Kif15, Cacna1g, Ssr2, Cilp, Fhl2, Lhfpl2, Col3a1, Itgb5, Mical2, Ptn, Loxl2, Gtse1, H1f0, Col11a1, Sorcs2, Gcnt4, Mpzl1, Cers6,
Sgo2a, Ckap2, Cdk4, Clec11a, Tmem119, Loxl1, Igf1, Eln, Klf10, Mfap4, Cul7, Ecrg4, Ptprb, Atp6v0a4, Gdf6, Ctsk, Efemp2, Pamr1, Mgp, Golga7, Fndc1, Sertad4, Xirp2, Rbp1, Cst3,
Hmmr, Nupr1, Atp6-ps, Synpo, C1qtnf3, Runx1, Actn1, Col16a1, Cercam, Mki67, C1qtnf6, Csrp2, Timp1, Myh9, Prelid1, Tspan6, Acan, Serpinf1, Chpf, Ppic, Pdia6, Palld, Col8a1, Col4a1, Rpn1,
Capza1, Rnf149, Knl1, Mxra7, Scube2, Dio2, Ctsd, Frzb, Adgra2, Mmp14, Smc4, Zfp185, Fkbp14, Cx3cl1, Slc44a2, Ccn2, Ckap2l, Pxdn, Cthrc1, Ccn4, Serpinh1, Rpl39, Cdh2, Ostc, Kif11,
Myl12a, Lox, Pmepa1, Lgals3bp, Sfrp2, Ddah1, Kcnj15, Emp1, Kif18b, Tpx2, Pdzrn3, Hmgn2, Fkbp10, Col5a2, Meox1, Tnc, Mfap2, Plod2, Arpc2, Dap, Ssc5d, Gm6206, Ddb1, Frem1, Cenpf,
Fmod, Ank, Pak1, Mrc2, Kif4, Col1a2, Fbn2, Ckb, Col14a1, Myo7a, Col5a1, Mlec, Tgfb3, Rflnb, Tm4sf1, Mest, Col6a3, Pigs, Serpine2, Cnn2, Pls3, Fgfrl1, Fn1, Aspm, Gm4459,
Emilin1, Tns3, Adcyap1r1, Unc5b, Thbs4, Bgn, Adcy7, Ereg, Cd276, Sox4, Svep1, Adgrl1, Rcn1, Tmem98, Bak1, Chsy1, Parpbp, Lbh, Sh3bgrl3, Plod3, Slc1a3, Dpysl3, Itgbl1, Adam12, Septin11,
Bub1b, Kif26b, Col1a1, Ltbp3, Rps7, Rcn3, Aspn, Ak1, Slc39a13, Top2a, Ccna2, Cyb5r3, Dkk3, Erg, Crispld1, Nrep, Septin9, Tnfrsf11b, Kctd12, Cenpe, Sipa1l1, Cacnb3, Fat1, Piezo2, Anln,
P3h1, Cemip, Lgals1, Angptl4, Col4a2, Fxyd6, Ass1, Nrg1, Pdgfrl, Ptprs, Crtap, Apex1, Sparc, Phldb2, Nkd2, Fscn1, H2bc4, Wipf3, Galnt10, Mdk, Maged1, Cd109, Mfap5, Ccn5, Srpx2,
Cd44, Garre1, Myo1d, Med14, Gpr176, Crlf1, Fstl1, Neo1, Gxylt2, Ckap4, Col8a2, Col12a1, Kif23, Ppib, Enpp1, Col2a1, Txndc5, Igfbp7, Arhgap11a, Rai14, Nes, Sdc3, Rab31, Ext1, Adamts2

Gene list: Heterogeneity Does Predict Pathological GSE51620 1
Study: GSE51620
